Gene set: CRCGN009_HEPG2_24H:O14
Species: Homo sapiens
Database: Harmonizome dataset Carcinogenome Chemical Perturbation Carcinogenicity Signatures
Description: (1e)-2-methyl-1-({[(methylamino)carbonyl]oxy}imino)-2-(methylsulfanyl)propane 10.51 um perturbation at 24 h in HEPG2 (Carcinogenome)
Set type: small molecule perturbation
Association: gene-small molecule perturbation associations by differential expression of gene following small molecule perturbation
Measurement: gene expression by L1000 assay

Increased expression (23):
SNAP25, MLLT11, TIAM1, LPAR2, LCN2, ABCC5, PRR15L, CBR3, INPP4B, SKIC2, HOXA10, HLA-DMA, TRAM2, PTGS2, STXBP1, KCNK1, CHN1, MAP7, STXBP2, TEX10, HEBP1, NUDT9, GRB10

Decreased expression (14):
- HERPUD1 (homocysteine inducible ER protein with ubiquitin like domain 1)
- LDHD (lactate dehydrogenase D)
- OXA1L (OXA1L mitochondrial inner membrane insertase)
- RPIA (ribose 5-phosphate isomerase A)
- IARS2 (isoleucyl-tRNA synthetase 2, mitochondrial)
- RNF167 (ring finger protein 167)
- ST6GALNAC2 (ST6 N-acetylgalactosaminide alpha-2,6-sialyltransferase 2)
- ZW10 (zw10 kinetochore protein)
- SNX11 (sorting nexin 11)
- WASHC4 (WASH complex subunit 4)
- NUDCD3 (NudC domain containing 3)
- TARBP1 (tRNA guanosine 2 -O-methyltransferase TARBP1)
- DERA (deoxyribose-phosphate aldolase)
- PRKAB1 (protein kinase AMP-activated non-catalytic subunit beta 1)
